BRD-K77947974_-666_HT29_6.0_h_10.0_um
Homo sapiens, Harmonizome dataset LINCS L1000 CMAP Signatures of Differentially Expressed Genes for Small Molecules

Set type: small molecule perturbation
Association: gene-small molecule associations by differential expression of gene following small molecule perturbation
Measurement: gene expression by L1000 assay

Increased expression (43):
1060P11.3 CD59 CHPT1 CKS2 CLU CST3 CYP51A1 DDIT4 DHCR24 DHCR7 EMP3 ERG28 FADS1 FADS2 FASN FDPS FTH1 GSTP1 HERPUD1 HMGCR HMGCS1 HSD17B11 IDI1 IFI27 INSIG1
LCN2 LDLR LPIN1 LSS MAP7 ME1 MSMO1 NEAT1 NSDHL PGD PTGDS RCN1 SC5D SCD SQLE SQSTM1 TFPI TOB1

Decreased expression (15):
- TFPI2 (tissue factor pathway inhibitor 2)
- CD93 (CD93 molecule)
- INA (internexin neuronal intermediate filament protein alpha)
- ACKR3 (atypical chemokine receptor 3)
- DKK3 (dickkopf Wnt signaling pathway inhibitor 3)
- DUOX2 (dual oxidase 2)
- EGFR (epidermal growth factor receptor)
- LRRN3 (leucine rich repeat neuronal 3)
- SCGB1D2 (secretoglobin family 1D member 2)
- EFEMP1 (EGF-like fibulin extracellular matrix protein 1)
- EDNRA (endothelin receptor type A)
- HLA-DQA1 (major histocompatibility complex, class II, DQ alpha 1)
- NCAM1 (neural cell adhesion molecule 1)
- MMP10 (matrix metallopeptidase 10)
- TMSB15A (thymosin beta 15A)
